Organism: Homo sapiens
Source: Harmonizome dataset Tahoe Therapeutics Tahoe 100M Perturbation Atlas
Set type: drug perturbation
Association: gene-drug perturbation associations by differential expression of gene following drug perturbation
Measurement: gene expression by RNA-seq

Increased expression (100):
DNAJC15, CYP3A5, ARHGAP26, STS, EPSTI1, RAD51B, HCN1, INTS6, SMAD3, GMDS, RNF213, PLSCR2, DDX60L, LRCH1, MX1, PADI1, TSHZ2, KIF16B, DSCAML1, CHST11, SORBS1, FNDC3B, TRIO, DDX60, CTNNA1,
DIAPH1, SSH2, NPSR1, CATSPERB, TNS4, MLPH, SH3PXD2A, SAMD12, NFAT5, LPP, IMMP2L, ATP10B, RABGAP1L, RIGI, MYH9, IGF1R, GBE1, ABCA1, BCL2L1, CSTPP1, SHB, ANKRD10, EIF2AK2, PTK2, PRKCA,
PRKCE, TM4SF19, GRIN2B, DDX17, PCED1B, ARGLU1, VCL, PITPNC1, DGKH, CEMIP, IFNGR1, SPIDR, TBL1XR1, MAML2, EPB41L1, BICRAL, GSK3B, EXOC4, DST, POF1B, MYO5B, SETX, SPRED1, SPATA6L, TCF7L2,
FAT1, ARHGAP27, SLC2A1, YAP1, HIVEP2, KDM6A, TRIM25, LRBA, CARMIL1, ERBIN, GSDMB, CTNND1, MED13L, ZHX2, INPP4B, WWOX, OARD1, SP140L, UTRN, MYO10, SIPA1L1, PRSS22, SRSF1, FHIT, DENND1A

Decreased expression (100):
- TPT1 (tumor protein, translationally-controlled 1)
- GAPDH (glyceraldehyde-3-phosphate dehydrogenase)
- B2M (beta-2-microglobulin)
- HSPA5 (heat shock protein family A (Hsp70) member 5)
- HSP90B1 (heat shock protein 90 beta family member 1)
- HLA-B (major histocompatibility complex, class I, B)
- EZR (ezrin)
- LCN2 (lipocalin 2)
- EGR1 (early growth response 1)
- EIF1 (eukaryotic translation initiation factor 1)
- MBNL2 (muscleblind like splicing regulator 2)
- P4HB (prolyl 4-hydroxylase subunit beta)
- LMO7 (LIM domain 7)
- SQSTM1 (sequestosome 1)
- PTMA (prothymosin alpha)
- FTL (ferritin light chain)
- LOC102724023 (glutamine amidotransferase class 1 domain containing 3B)
- MYO1E (myosin IE)
- H1-0 (H1.0 linker histone)
- FOS (Fos proto-oncogene, AP-1 transcription factor subunit)
- SPTBN1 (spectrin beta, non-erythrocytic 1)
- RRBP1 (ribosome binding protein 1)
- IRF1 (interferon regulatory factor 1)
- RPL35A (ribosomal protein L35a)
- PDIA3 (protein disulfide isomerase family A member 3)
- UBC (ubiquitin C)
- RPS6 (ribosomal protein S6)
- PABPC1 (poly(A) binding protein cytoplasmic 1)
- MACC1 (MET transcriptional regulator MACC1)
- RPL34 (ribosomal protein L34)
- GFPT1 (glutamine--fructose-6-phosphate transaminase 1)
- MORF4L2 (mortality factor 4 like 2)
- RPLP1 (ribosomal protein lateral stalk subunit P1)
- AHI1 (Abelson helper integration site 1)
- GCLC (glutamate-cysteine ligase catalytic subunit)
- ARL6IP1 (ARL6 interacting reticulophagy regulator 1)
- EPS8 (EGFR pathway substrate 8, signaling adaptor)
- IFI6 (interferon alpha inducible protein 6)
- JUN (Jun proto-oncogene, AP-1 transcription factor subunit)
- SEC31A (SEC31 homolog A, COPII component)
- PERP (p53 apoptosis effector related to PMP22)
- CANX (calnexin)
- RAB1A (RAB1A, member RAS oncogene family)
- RHOBTB3 (Rho related BTB domain containing 3)
- NDRG1 (N-myc downstream regulated 1)
- RPL19 (ribosomal protein L19)
- ERO1A (endoplasmic reticulum oxidoreductase 1 alpha)
- LOC112694756 (uncharaterized LOC112694756)
- HLA-C (major histocompatibility complex, class I, C)
- PKM (pyruvate kinase M1/2)
- ATP1B1 (ATPase Na+/K+ transporting subunit beta 1)
- HDLBP (high density lipoprotein binding protein)
- GOLGB1 (golgin B1)
- RPL23 (ribosomal protein L23)
- CALR (calreticulin)
- ZKSCAN1 (zinc finger with KRAB and SCAN domains 1)
- HLA-E (major histocompatibility complex, class I, E)
- FTH1 (ferritin heavy chain 1)
- RPL12 (ribosomal protein L12)
- SCD (stearoyl-CoA desaturase)
- TMSB10 (thymosin beta 10)
- NAMPT (nicotinamide phosphoribosyltransferase)
- S100A10 (S100 calcium binding protein A10)
- HLA-A (major histocompatibility complex, class I, A)
- ARF1 (ARF GTPase 1)
- RPS8 (ribosomal protein S8)
- GOLGA4 (golgin A4)
- H3-3B (H3.3 histone B)
- KDM3A (lysine demethylase 3A)
- ZMYND8 (zinc finger MYND-type containing 8)
- VDAC1 (voltage dependent anion channel 1)
- EPCAM (epithelial cell adhesion molecule)
- ACTG1 (actin gamma 1)
- ANKHD1 (ankyrin repeat and KH domain containing 1)
- SLC38A1 (solute carrier family 38 member 1)
- TNFRSF10B (TNF receptor superfamily member 10b)
- CSTB (cystatin B)
- ANXA2 (annexin A2)
- RPS19 (ribosomal protein S19)
- RAB7A (RAB7A, member RAS oncogene family)
- AGR2 (anterior gradient 2, protein disulphide isomerase family member)
- PRRC2C (proline rich coiled-coil 2C)
- P4HA1 (prolyl 4-hydroxylase subunit alpha 1)
- DSTN (destrin, actin depolymerizing factor)
- RPS24 (ribosomal protein S24)
- ITPKC (inositol-trisphosphate 3-kinase C)
- RAB11FIP1 (RAB11 family interacting protein 1)
- TOP2A (DNA topoisomerase II alpha)
- WDR45B (WD repeat domain 45B)
- TXNIP (thioredoxin interacting protein)
- CXCL8 (C-X-C motif chemokine ligand 8)
- UGDH (UDP-glucose 6-dehydrogenase)
- ERN1 (endoplasmic reticulum to nucleus signaling 1)
- IFI27 (interferon alpha inducible protein 27)
- ACBD3 (acyl-CoA binding domain containing 3)
- RPL11 (ribosomal protein L11)
- TSC22D1 (TSC22 domain family member 1)
- MUC20 (mucin 20, cell surface associated)
- STAT3 (signal transducer and activator of transcription 3)
- CALU (calumenin)

Gene list: Plicamycin_COLO 205
Plicamycin perturbation in COLO 205 cell line (Tahoe Therapeutics)
